Set: CPC007 PC3 24H-ncgc00183371-01-10.0
Species: Homo sapiens
Database: Enrichr library LINCS L1000 Chem Pert
Set type: genes differentially expressed after treatment with a drug or compound
Resource: https://clue.io/

Up-regulated or higher (131):
- AASS (aminoadipate-semialdehyde synthase)
- ABCA4 (ATP binding cassette subfamily A member 4)
- ABCA5 (ATP binding cassette subfamily A member 5)
- ACSBG1 (acyl-CoA synthetase bubblegum family member 1)
- ACTG1 (actin gamma 1)
- ACTL7A (actin like 7A)
- ACVR1 (activin A receptor type 1)
- ADAMTS8 (ADAM metallopeptidase with thrombospondin type 1 motif 8)
- ADH5 (alcohol dehydrogenase 5 (class III), chi polypeptide)
- AKT1 (AKT serine/threonine kinase 1)
- ALDH1L1 (aldehyde dehydrogenase 1 family member L1)
- ALDH6A1 (aldehyde dehydrogenase 6 family member A1)
- ANKRA2 (ankyrin repeat family A member 2)
- AP3D1 (adaptor related protein complex 3 subunit delta 1)
- APC2 (APC regulator of Wnt signaling pathway 2)
- APEH (acylaminoacyl-peptide hydrolase)
- APOBEC3A (apolipoprotein B mRNA editing enzyme catalytic subunit 3A)
- APOE (apolipoprotein E)
- ARHGAP19 (Rho GTPase activating protein 19)
- ARHGAP22 (Rho GTPase activating protein 22)
- ARHGAP35 (Rho GTPase activating protein 35)
- ARIH1 (ariadne RBR E3 ubiquitin protein ligase 1)
- ARIH2 (ariadne RBR E3 ubiquitin protein ligase 2)
- ASAP2 (ArfGAP with SH3 domain, ankyrin repeat and PH domain 2)
- ASCL3 (achaete-scute family bHLH transcription factor 3)
- ASIC2 (acid sensing ion channel subunit 2)
- ASMTL (acetylserotonin O-methyltransferase like)
- ATP11A (ATPase phospholipid transporting 11A)
- ATP2B1 (ATPase plasma membrane Ca2+ transporting 1)
- ATXN10 (ataxin 10)
- ATXN2L (ataxin 2 like)
- BIRC3 (baculoviral IAP repeat containing 3)
- BTD (biotinidase)
- C11orf71 (chromosome 11 open reading frame 71)
- CACNA1D (calcium voltage-gated channel subunit alpha1 D)
- CALU (calumenin)
- CASP6 (caspase 6)
- CBLL1 (Cbl proto-oncogene like 1)
- CCDC59 (coiled-coil domain containing 59)
- CCDC92 (coiled-coil domain containing 92)
- CD300A (CD300a molecule)
- CD40 (CD40 molecule)
- CDC25B (cell division cycle 25B)
- CDKN2D (cyclin dependent kinase inhibitor 2D)
- CENPS (centromere protein S)
- CEP72 (centrosomal protein 72)
- CFAP68 (cilia and flagella associated protein 68)
- CILP (cartilage intermediate layer protein)
- CLN8 (CLN8 transmembrane ER and ERGIC protein)
- CMAS (cytidine monophosphate N-acetylneuraminic acid synthetase)
- CNPPD1 (cyclin Pas1/PHO80 domain containing 1)
- COCH (cochlin)
- COIL (coilin)
- COL10A1 (collagen type X alpha 1 chain)
- CORO1A (coronin 1A)
- COX7C (cytochrome c oxidase subunit 7C)
- CPA2 (carboxypeptidase A2)
- CPD (carboxypeptidase D)
- CTRB2 (chymotrypsinogen B2)
- CYP1A2 (cytochrome P450 family 1 subfamily A member 2)
- CYP2R1 (cytochrome P450 family 2 subfamily R member 1)
- DCAF11 (DDB1 and CUL4 associated factor 11)
- DMWD (DM1 locus, WD repeat containing)
- DPP3 (dipeptidyl peptidase 3)
- DPYSL4 (dihydropyrimidinase like 4)
- EIF3M (eukaryotic translation initiation factor 3 subunit M)
- ERG (ETS transcription factor ERG)
- ESD (esterase D)
- FAIM (Fas apoptotic inhibitory molecule)
- FAM149B1 (family with sequence similarity 149 member B1)
- FASTKD5 (FASTK mitochondrial RNA regulator 5)
- FLJ42627 (uncharacterized LOC645644)
- GADD45B (growth arrest and DNA damage inducible beta)
- GHR (growth hormone receptor)
- GRK6 (G protein-coupled receptor kinase 6)
- GTF2H3 (general transcription factor IIH subunit 3)
- HTR5A (5-hydroxytryptamine receptor 5A)
- IDUA (alpha-L-iduronidase)
- IFT122 (intraflagellar transport 122)
- IL21R (interleukin 21 receptor)
- JMJD7 (jumonji domain containing 7)
- JPT2 (Jupiter microtubule associated homolog 2)
- KCNJ12 (potassium inwardly rectifying channel subfamily J member 12)
- KDM4A (lysine demethylase 4A)
- KIF5C (kinesin family member 5C)
- LHFPL6 (LHFPL tetraspan subfamily member 6)
- LIMS1 (LIM zinc finger domain containing 1)
- MLEC (malectin)
- MVB12B (multivesicular body subunit 12B)
- NEMP1 (nuclear envelope integral membrane protein 1)
- NFATC3 (nuclear factor of activated T cells 3)
- NKAPD1 (NKAP domain containing 1)
- NOP14-AS1 (NOP14 antisense RNA 1)
- NOX4 (NADPH oxidase 4)
- NPEPL1 (aminopeptidase like 1)
- NPHP4 (nephrocystin 4)
- NR4A1 (nuclear receptor subfamily 4 group A member 1)
- NR4A2 (nuclear receptor subfamily 4 group A member 2)
- OR2B2 (olfactory receptor family 2 subfamily B member 2)
- PATJ (PATJ crumbs cell polarity complex component)
- PAX4 (paired box 4)
- PIGF (phosphatidylinositol glycan anchor biosynthesis class F)
- PKLR (pyruvate kinase L/R)
- PLCE1 (phospholipase C epsilon 1)
- POU3F2 (POU class 3 homeobox 2)
- PPP6R1 (protein phosphatase 6 regulatory subunit 1)
- PRCP (prolylcarboxypeptidase)
- PRKCI (protein kinase C iota)
- PRPF4 (pre-mRNA splicing tri-snRNP complex factor PRPF4)
- PRY (PTPN13 like Y-linked)
- PSMB8 (proteasome 20S subunit beta 8)
- PTMA (prothymosin alpha)
- PWP1 (PWP1 homolog, endonuclein)
- RAP1GAP (RAP1 GTPase activating protein)
- REEP4 (receptor accessory protein 4)
- RENBP (renin binding protein)
- RPA1 (replication protein A1)
- RREB1 (ras responsive element binding protein 1)
- RRP8 (ribosomal RNA processing 8)
- SNCA (synuclein alpha)
- SOX11 (SRY-box transcription factor 11)
- SPAG7 (sperm associated antigen 7)
- STIMATE (STIM activating enhancer)
- TALDO1 (transaldolase 1)
- TANC2 (tetratricopeptide repeat, ankyrin repeat and coiled-coil containing 2)
- TCP11L1 (t-complex 11 like 1)
- TLCD3A (TLC domain containing 3A)
- ULK2 (unc-51 like autophagy activating kinase 2)
- WASHC3 (WASH complex subunit 3)
- WSB1 (WD repeat and SOCS box containing 1)
- ZC3H7B (zinc finger CCCH-type containing 7B)

Down-regulated or lower (93):
- ABHD2 (abhydrolase domain containing 2, acylglycerol lipase)
- ACSM1 (acyl-CoA synthetase medium chain family member 1)
- ACTN4 (actinin alpha 4)
- ADAM5 (ADAM metallopeptidase domain 5 (pseudogene))
- ADGRB3 (adhesion G protein-coupled receptor B3)
- ALDOA (aldolase, fructose-bisphosphate A)
- ANKRD36BP2 (ankyrin repeat domain 36B pseudogene 2)
- ANXA5 (annexin A5)
- ARHGDIB (Rho GDP dissociation inhibitor beta)
- ARHGEF40 (Rho guanine nucleotide exchange factor 40)
- ARNT (aryl hydrocarbon receptor nuclear translocator)
- ASB1 (ankyrin repeat and SOCS box containing 1)
- ATP2B2 (ATPase plasma membrane Ca2+ transporting 2)
- BABAM2 (BRISC and BRCA1 A complex member 2)
- BLVRA (biliverdin reductase A)
- C22orf31 (chromosome 22 open reading frame 31)
- CABIN1 (calcineurin binding protein 1)
- CALML5 (calmodulin like 5)
- CAMLG (calcium modulating ligand)
- CAPN2 (calpain 2)
- CCT8 (chaperonin containing TCP1 subunit 8)
- CD47 (CD47 molecule)
- CD86 (CD86 molecule)
- CDH6 (cadherin 6)
- CNIH1 (cornichon family member 1)
- COASY (Coenzyme A synthase)
- COBLL1 (cordon-bleu WH2 repeat protein like 1)
- COL8A1 (collagen type VIII alpha 1 chain)
- CRB1 (crumbs cell polarity complex component 1)
- DAXX (death domain associated protein)
- DEGS1 (delta 4-desaturase, sphingolipid 1)
- DGKA (diacylglycerol kinase alpha)
- DHRS2 (dehydrogenase/reductase 2)
- DICER1 (dicer 1, ribonuclease III)
- DLK1 (delta like non-canonical Notch ligand 1)
- DPP6 (dipeptidyl peptidase like 6)
- DRC4 (dynein regulatory complex subunit 4)
- EDA (ectodysplasin A)
- EIF2B2 (eukaryotic translation initiation factor 2B subunit beta)
- EIF4A1 (eukaryotic translation initiation factor 4A1)
- EIF4G1 (eukaryotic translation initiation factor 4 gamma 1)
- EML3 (EMAP like 3)
- FAR2 (fatty acyl-CoA reductase 2)
- FBN1 (fibrillin 1)
- FER1L4 (fer-1 like family member 4 (pseudogene))
- FGFR2 (fibroblast growth factor receptor 2)
- FLNB (filamin B)
- FOXA2 (forkhead box A2)
- GABRE (gamma-aminobutyric acid type A receptor subunit epsilon)
- GAS7 (growth arrest specific 7)
- GATA2 (GATA binding protein 2)
- GATA3 (GATA binding protein 3)
- GFI1B (growth factor independent 1B transcriptional repressor)
- GFRA2 (GDNF family receptor alpha 2)
- GGNBP2 (gametogenetin binding protein 2)
- GNG11 (G protein subunit gamma 11)
- GPRASP3 (G protein-coupled receptor associated sorting protein family member 3)
- GTF2H4 (general transcription factor IIH subunit 4)
- H3-3B (H3.3 histone B)
- HIF1AN (hypoxia inducible factor 1 subunit alpha inhibitor)
- HMGCR (3-hydroxy-3-methylglutaryl-CoA reductase)
- HOXD3 (homeobox D3)
- IL6ST (interleukin 6 cytokine family signal transducer)
- IPO13 (importin 13)
- ITCH (itchy E3 ubiquitin protein ligase)
- LINC00652 (long independently transcribed non-coding RNA 652)
- LMX1B (LIM homeobox transcription factor 1 beta)
- LPGAT1 (lysophosphatidylglycerol acyltransferase 1)
- LSR (lipolysis stimulated lipoprotein receptor)
- MAPKAPK2 (MAPK activated protein kinase 2)
- MIF (macrophage migration inhibitory factor)
- MRPL19 (mitochondrial ribosomal protein L19)
- MRPS2 (mitochondrial ribosomal protein S2)
- NPC1 (NPC intracellular cholesterol transporter 1)
- NRAS (NRAS proto-oncogene, GTPase)
- ODR4 (odr-4 GPCR localization factor homolog)
- OGFOD3 (2-oxoglutarate and iron dependent oxygenase domain containing 3)
- OXCT1 (3-oxoacid CoA-transferase 1)
- P4HA2 (prolyl 4-hydroxylase subunit alpha 2)
- PMM2 (phosphomannomutase 2)
- PRKACA (protein kinase cAMP-activated catalytic subunit alpha)
- PSME2 (proteasome activator subunit 2)
- RECK (reversion inducing cysteine rich protein with kazal motifs)
- RXYLT1 (ribitol xylosyltransferase 1)
- SIRAL2 (SIR2 antiphage like 2)
- STAT5B (signal transducer and activator of transcription 5B)
- TCEA2 (transcription elongation factor A2)
- TFDP1 (transcription factor Dp-1)
- TMEM242 (transmembrane protein 242)
- TNFRSF4 (TNF receptor superfamily member 4)
- TOMM70 (translocase of outer mitochondrial membrane 70)
- TRIB1 (tribbles pseudokinase 1)
- TXNDC9 (thioredoxin domain containing 9)
